Organism: Homo sapiens
Source: Harmonizome dataset DeepCoverMOA Drug Mechanisms of Action
Set type: drug perturbation
Association: gene-small molecule associations by differential expression of gene following small molecule perturbation
Measurement: protein expression by mass spectrometry

High expression (99):
NR4A2, NR4A1, VGF, PTPRD, LIPH, CYP24A1, OTX1, DEPTOR, GDF15, PDCD4, GJC1, MAP3K1, WIPI1, NR3C1, NIPSNAP3A, TSPAN3, CD55, GATA2, FOXC1, RREB1, SARDH, PDLIM3, PGPEP1, GREB1, CCDC158,
PTPRF, DHRS2, PBXIP1, HSH2D, CES3, PCK2, DENND5B, CREG1, PTPRS, MSRB2, NIBAN1, SERPINE2, PSPH, EPN3, IGFBP3, RAB27B, ADD3, TRIM2, FAM117A, CLDN3, BCAM, PREX1, TMEM59, CD63, SLC43A2,
NQO1, MLXIPL, HKDC1, MSX1, NRXN3, IDH1, CTHRC1, SEMA3B, SLC7A11, PTPRU, SAYSD1, FOXO1, ARG2, THSD4, PSAT1, SEMA3C, PLCD1, TFPI, IFI35, ENPP5, SYTL1, ZFTRAF1, FBXL2, NOTCH3, DUSP4,
SULT1A3, HOXB9, GPT2, NDUFA11, DNASE2, CTH, CBR1, FDFT1, INPP5J, HYKK, HMGCR, IRF9, MAN1A1, ABHD14A, MPZL2, STAT2, IQGAP2, SERPINB1, H1-0, ALDH2, NEBL, TMEM51, PRSS8, TMEM135

Low expression (100):
- SEMG1 (semenogelin 1)
- CPA4 (carboxypeptidase A4)
- SYTL3 (synaptotagmin like 3)
- RND3 (Rho family GTPase 3)
- TNFRSF12A (TNF receptor superfamily member 12A)
- GEM (GTP binding protein overexpressed in skeletal muscle)
- F3 (coagulation factor III, tissue factor)
- IQCJ-SCHIP1 (IQCJ-SCHIP1 readthrough)
- UBE2S (ubiquitin conjugating enzyme E2 S)
- SERPINE1 (serpin family E member 1)
- CDCA4 (cell division cycle associated 4)
- NAV2 (neuron navigator 2)
- TRIB1 (tribbles pseudokinase 1)
- FOSL1 (FOS like 1, AP-1 transcription factor subunit)
- UBE2C (ubiquitin conjugating enzyme E2 C)
- F2RL1 (F2R like trypsin receptor 1)
- PLK1 (polo like kinase 1)
- NAV3 (neuron navigator 3)
- CDC20 (cell division cycle 20)
- UGCG (UDP-glucose ceramide glucosyltransferase)
- PLD6 (phospholipase D family member 6)
- CCNB1 (cyclin B1)
- AXL (AXL receptor tyrosine kinase)
- SEMG2 (semenogelin 2)
- TEC (tec protein tyrosine kinase)
- PBX3 (PBX homeobox 3)
- DDN (dendrin)
- BCL2L12 (BCL2 like 12)
- EGR1 (early growth response 1)
- ANLN (anillin, actin binding protein)
- TMEM219 (transmembrane protein 219)
- SYDE1 (synapse defective Rho GTPase activating protein 1)
- SFXN5 (sideroflexin 5)
- IFFO2 (intermediate filament family orphan 2)
- WNT16 (Wnt family member 16)
- PRC1 (protein regulator of cytokinesis 1)
- TACSTD2 (tumor associated calcium signal transducer 2)
- GAS6 (growth arrest specific 6)
- MYC (MYC proto-oncogene, bHLH transcription factor)
- SMTN (smoothelin)
- MICA (MHC class I polypeptide-related sequence A)
- LRRC58 (leucine rich repeat containing 58)
- CTNNAL1 (catenin alpha like 1)
- SH3RF1 (SH3 domain containing ring finger 1)
- ADGRF1 (adhesion G protein-coupled receptor F1)
- LAMB3 (laminin subunit beta 3)
- TPX2 (TPX2 microtubule nucleation factor)
- UBE2T (ubiquitin conjugating enzyme E2 T)
- KIF1B (kinesin family member 1B)
- BDNF (brain derived neurotrophic factor)
- BUB1 (BUB1 mitotic checkpoint serine/threonine kinase)
- BCAR3 (BCAR3 adaptor protein, NSP family member)
- CRTC2 (CREB regulated transcription coactivator 2)
- NFE2L1 (NFE2 like bZIP transcription factor 1)
- GAS2L3 (growth arrest specific 2 like 3)
- TOP2A (DNA topoisomerase II alpha)
- RRM2 (ribonucleotide reductase regulatory subunit M2)
- JUNB (JunB proto-oncogene, AP-1 transcription factor subunit)
- ITGB2 (integrin subunit beta 2)
- FBXO41 (F-box protein 41)
- WSB2 (WD repeat and SOCS box containing 2)
- GTSE1 (G2 and S-phase expressed 1)
- PDE7A (phosphodiesterase 7A)
- ZFP36L1 (ZFP36 like 1 zinc finger CCCH-type)
- VIM (vimentin)
- CRIM1 (cysteine rich transmembrane BMP regulator 1)
- ALPK3 (alpha kinase 3)
- PARG (poly(ADP-ribose) glycohydrolase)
- HMGXB3 (HMG-box containing 3)
- MAFF (MAF bZIP transcription factor F)
- KIF22 (kinesin family member 22)
- SHCBP1 (SHC binding and spindle associated 1)
- PIMREG (PICALM interacting mitotic regulator)
- AURKA (aurora kinase A)
- NOCT (nocturnin)
- CCNA2 (cyclin A2)
- DUSP7 (dual specificity phosphatase 7)
- DYNLT2B (dynein light chain Tctex-type 2B)
- CEP55 (centrosomal protein 55)
- CDC25B (cell division cycle 25B)
- CDCA2 (cell division cycle associated 2)
- RHOBTB3 (Rho related BTB domain containing 3)
- AEN (apoptosis enhancing nuclease)
- FAM111B (FAM111 trypsin like peptidase B)
- KCTD5 (potassium channel tetramerization domain containing 5)
- APEX2 (apurinic/apyrimidinic endodeoxyribonuclease 2)
- MOSPD1 (motile sperm domain containing 1)
- TTLL4 (tubulin tyrosine ligase like 4)
- KIF20A (kinesin family member 20A)
- RAD54B (RAD54 homolog B)
- RELT (RELT TNF receptor)
- VDR (vitamin D receptor)
- IRX4 (iroquois homeobox 4)
- MLPH (melanophilin)
- KPNA2 (karyopherin subunit alpha 2)
- LIMK1 (LIM domain kinase 1)
- PER1 (period circadian regulator 1)
- TRIM14 (tripartite motif containing 14)
- KIF2C (kinesin family member 2C)
- AURKB (aurora kinase B)

Gene set: Dasatinib
Link: https://pubchem.ncbi.nlm.nih.gov/compound/3062316
